CPC017 HEPG2 6H-h 89 dihydrochloride-10.0
Homo sapiens, Enrichr library LINCS L1000 Chem Pert

Set type: genes differentially expressed after treatment with a drug or compound
Resource: https://clue.io/

Up-regulated or higher (45):
ADCY2, ADH5, ADSS2, AKAP1, ARL6IP1, ARMH3, B4GALT3, BATF, CADM4, CHD5, CHRDL1, DSG2, EDA2R, FAM13B, FMO5, FOXG1, FZD2, GLRX, GNB5, GUF1, HOXB8, ING1, LSM14A, MAPRE3, MARS1,
NAXD, NPEPL1, NR3C1, PKLR, PLXNA1, REEP4, RPA1, RPL18, RREB1, SASH3, SIGLEC8, SOX11, SPICE1, STAMBP, TBC1D9, TGFBR2, TNFRSF11B, WNT7A, WSB2, ZNF329

Down-regulated or lower (46):
- DPY19L2P2 (DPY19L2 pseudogene 2)
- COL8A1 (collagen type VIII alpha 1 chain)
- APBA1 (amyloid beta precursor protein binding family A member 1)
- ADAMTS8 (ADAM metallopeptidase with thrombospondin type 1 motif 8)
- ADAR (adenosine deaminase RNA specific)
- BMP10 (bone morphogenetic protein 10)
- KNOP1 (lysine rich nucleolar protein 1)
- ABHD2 (abhydrolase domain containing 2, acylglycerol lipase)
- ARHGAP33 (Rho GTPase activating protein 33)
- DAXX (death domain associated protein)
- CACNA1I (calcium voltage-gated channel subunit alpha1 I)
- ARPC2 (actin related protein 2/3 complex subunit 2)
- GPAA1 (glycosylphosphatidylinositol anchor attachment 1)
- ARIH1 (ariadne RBR E3 ubiquitin protein ligase 1)
- ITGB5 (integrin subunit beta 5)
- ITIH4 (inter-alpha-trypsin inhibitor heavy chain 4)
- HBB (hemoglobin subunit beta)
- PAX8 (paired box 8)
- CLN8 (CLN8 transmembrane ER and ERGIC protein)
- APEH (acylaminoacyl-peptide hydrolase)
- SPAG7 (sperm associated antigen 7)
- DMWD (DM1 locus, WD repeat containing)
- ZNF821 (zinc finger protein 821)
- CLDN15 (claudin 15)
- HHEX (hematopoietically expressed homeobox)
- NRP1 (neuropilin 1)
- EPOR (erythropoietin receptor)
- CYP51A1 (cytochrome P450 family 51 subfamily A member 1)
- SESN1 (sestrin 1)
- SGF29 (SAGA complex associated factor 29)
- KATNA1 (katanin catalytic subunit A1)
- TMEM106C (transmembrane protein 106C)
- ZKSCAN5 (zinc finger with KRAB and SCAN domains 5)
- EDEM3 (ER degradation enhancing alpha-mannosidase like protein 3)
- ABCC8 (ATP binding cassette subfamily C member 8)
- DNPH1 (2'-deoxynucleoside 5'-phosphate N-hydrolase 1)
- FPGS (folylpolyglutamate synthase)
- DCAF6 (DDB1 and CUL4 associated factor 6)
- ASIC2 (acid sensing ion channel subunit 2)
- BAD (BCL2 associated agonist of cell death)
- AGTR2 (angiotensin II receptor type 2)
- CTRB2 (chymotrypsinogen B2)
- ASMT (acetylserotonin O-methyltransferase)
- CD81 (CD81 molecule)
- ITPR1 (inositol 1,4,5-trisphosphate receptor type 1)
- CENPS (centromere protein S)
